Gene set: CPC002 VCAP 24H-imodium-10.0
Species: Homo sapiens
Database: Enrichr library LINCS L1000 Chem Pert
Set type: genes differentially expressed after treatment with a drug or compound
Resource: https://clue.io/

Up-regulated or higher (51):
- ABHD2 (abhydrolase domain containing 2, acylglycerol lipase)
- AHCYL2 (adenosylhomocysteinase like 2)
- ANAPC5 (anaphase promoting complex subunit 5)
- ANKRD12 (ankyrin repeat domain 12)
- ARHGAP28 (Rho GTPase activating protein 28)
- ARHGEF7 (Rho guanine nucleotide exchange factor 7)
- ARID1A (AT-rich interaction domain 1A)
- ASAH1 (N-acylsphingosine amidohydrolase 1)
- ASB4 (ankyrin repeat and SOCS box containing 4)
- BATF (basic leucine zipper ATF-like transcription factor)
- BBS7 (Bardet-Biedl syndrome 7)
- BIRC3 (baculoviral IAP repeat containing 3)
- BLNK (B cell linker)
- BLOC1S1 (biogenesis of lysosomal organelles complex 1 subunit 1)
- BMP3 (bone morphogenetic protein 3)
- BNC2 (basonuclin zinc finger protein 2)
- CA12 (carbonic anhydrase 12)
- CASKIN2 (CASK interacting protein 2)
- CBFA2T2 (CBFA2/RUNX1 partner transcriptional co-repressor 2)
- CBLL1 (Cbl proto-oncogene like 1)
- CCDC92 (coiled-coil domain containing 92)
- CD81 (CD81 molecule)
- CELSR3 (cadherin EGF LAG seven-pass G-type receptor 3)
- CGGBP1 (CGG triplet repeat binding protein 1)
- CLN3 (CLN3 lysosomal/endosomal transmembrane protein, battenin)
- CRB1 (crumbs cell polarity complex component 1)
- CTF1 (cardiotrophin 1)
- CUL5 (cullin 5)
- CYP39A1 (cytochrome P450 family 39 subfamily A member 1)
- DENND3 (DENN domain containing 3)
- DSG2 (desmoglein 2)
- EP300 (EP300 lysine acetyltransferase)
- ERG28 (ergosterol biosynthesis 28 homolog)
- FBXO9 (F-box protein 9)
- FUBP1 (far upstream element binding protein 1)
- GPC1 (glypican 1)
- HESX1 (HESX homeobox 1)
- HMGA2 (high mobility group AT-hook 2)
- INO80B (INO80 complex subunit B)
- KRT16 (keratin 16)
- MSH6 (mutS homolog 6)
- NAXD (NAD(P)HX dehydratase)
- NOTCH1 (notch receptor 1)
- NRF1 (nuclear respiratory factor 1)
- OSBPL7 (oxysterol binding protein like 7)
- PRUNE1 (prune exopolyphosphatase 1)
- RASGRP2 (RAS guanyl releasing protein 2)
- RBM6 (RNA binding motif protein 6)
- RRN3 (RNA polymerase I transcription factor RRN3)
- ULK2 (unc-51 like autophagy activating kinase 2)
- ZSWIM8 (zinc finger SWIM-type containing 8)

Down-regulated or lower (35):
IL27RA, GP9, TRAM2, SERPINB13, SLC29A1, PRAMEF12, HTR2C, KEAP1, NUDT7, DIP2A, TGFBR2, NCAPD2, ATXN2L, H2AZ2, NPEPL1, FKBP4, CCND3, DNASE1L2, DDX5, SSTR3, APOOL, OR10J1, PRDM16, GATA3, REEP4,
ACOX1, FASTKD5, HNRNPR, SLC26A1, OPRM1, PAX8, IFT122, PTN, PRKACA, HNF4A
